GSE26978 Men1flf-RIP-Cre Mm Chip Islets
Homo sapiens, Enrichr library Diabetes Perturbations GEO 2022

Study: GSE26978
Set type: genes differentially expressed in disease samples or models against controls
Resource: https://appyters.maayanlab.cloud/#/Gene_Expression_T2D_Signatures

Down-regulated or lower (178):
ABCD2 ALG10B AP1S2 AP3M1 ARHGAP5 ARPP19 ARSB ASPHD2 ASTN1 ATP13A3 ATP6AP2 ATXN1 B3GALT5 BET1 C1GALT1 C1GALT1C1 CACNG7 CAMTA1 CCNC CCNH CD46 CD63 CDHR1 CHD7 CISH
CMTR2 CNIH2 CNOT8 CNTFR CREG1 CST3 DDX3X DEFB1 DENND4A DNAJB9 DNAJC13 DYNLT3 EI24 ELMOD1 ELOVL4 ELOVL6 EMC7 ERH ESCO1 FADS1 FAM107A FAM171B FFAR3 FUNDC2 GDPD3
GGH GJD2 GLRA1 GPR155 GTF3C2 HMGB1 HSPA8 HSPD1 IDI1 IFT70B IGF2 IKZF5 INA INSR JAKMIP2 JOSD1 KANSL1 KCNIP3 KLHL32 KPNA2 LIN9 LINGO1 LMBRD2 LPP LRRC55
LTN1 LY96 MAOB MAP1A MARCKS MBLAC2 MCTS1 METTL4 MICU3 MPHOSPH6 MRPL50 MRS2 MYADM NAP1L1 NDN NDUFB6 NDUFC1 NEBL NNAT NTRK3 NUDT10 PCDHB14 PCGF6 PDXP PFN2
PGAP1 PHC3 PHF20 PIGP PLAGL1 PLPPR4 PLPPR5 PNPLA8 PPP2R2C PPP3R1 PRKAR2B PRLR PTEN PTPRS QSER1 RAB2A RAD54L2 RCN2 RFESD RIT2 RSPH1 RTN3 SAP18 SCCPDH SCGN
SCML2 SCP2 SENP8 SERPINA7 SLC30A4 SLC35B4 SLC35G2 SLC40A1 SLC44A1 SLC4A10 SLC6A15 SLC8A1 SLITRK1 SLITRK6 SMURF2 SOCS2 SOCS6 SPTSSA SRSF10 SRSF3 SSH2 ST6GALNAC5 STMN3 STOX2 STRBP
STXBP4 SUMO1 SYNJ2BP-COX16 TAOK1 TCEAL1 TCEAL6 TFAM TFRC TM2D1 TMCO1 TMEM255A TMEM50B TMEM68 TMTC3 TMX1 TRIM13 TTC28 TTLL7 UBE2V2 UQCRB USP51 VSNL1 YIPF6 ZBTB20 ZBTB26
ZBTB44 ZFP62 ZMPSTE24
